Cisplatin DB00515 human GSE28274 sample 3253
Homo sapiens, Enrichr library Drug Perturbations from GEO

Study: GSE28274
Set type: genes differentially expressed after treatment with a drug or compound
Resource: http://www.ncbi.nlm.nih.gov/geo/

Up-regulated or higher (226):
ACYP1, ADRM1, AIRIM, ALG2, ANAPC15, ANKRA2, ARMCX6, ARRDC4, ATP5F1D, ATP5F1E, ATP5ME, ATP5MJ, ATP5MK, BCAS2, BRD2, BSG, BTG2, C11ORF48, C12orf57, C14orf119, C1orf122, C9orf78, CACNG5, CAMLG, CBX4,
CCNG1, CCT6A, CDKN1A, CISD1, CKS1B, CMTR2, COMMD6, COX7A2, COXFA4, CRABP2, CS, CSRP1, CST3, CYP1A1, DCAF6, DCTN3, DCXR, DNAJA1, DSP, DYNLL1, DYNLT1, DYNLT3, EBNA1BP2, EDF1, EEF1A1,
EEF1A1P9, EI24, EIF1, EIF2S1, FAM53C, FOS, G6PD, GADD45A, GAR1, GDF15, GDI1, GLA, GLRX2, GNPNAT1, GRN, GTF3C6, H1-10-AS1, HES6, HLA-A, HSP90AA1, HSPA1A, HSPA1B, HSPA2, HSPA8, HSPH1,
ID2, IER2, IER5, IER5L, INAFM1, ISG15, JUN, KGD4, KLF10, KRT10, LAP3, LINC01003, LOC100129361, LOC100288099, LOC728825, LSR, MAGED1, MAIP1, MARCKSL1, MEA1, MEPCE, MIR1244-3, MIR22HG, MIR663AHG, MLF2,
MOAP1, MRPL32, MRPL33, MRPL49, MRPS24, MT-ATP6, MT-CO1, MT-CO2, MT-ND2, MT-ND3, MT-ND4, MTCH1, MYD88, NACA4P, NBPF11, NBPF14, NBPF9, NCBP2, NCOA4, NDUFB11, NDUFB3, NDUFC2, NDUFV2, NIPSNAP3A, NMB,
NME4, NOP58, NPIPB5, NRARP, NSA2, NUDT15, OCIAD2, ODC1, PABPC3, PABPC4, PCNA, PDRG1, PET100, PFN1, PHF5A, PHLDA2, PKD1P1, PKM, PLOD3, PMAIP1, POLE3, POLR2I, POLR2K, PPDPF, PPT1,
PRKCSH, PSMC4, PSME2, PTRHD1, QARS, RAB13, RAB1B, RAMAC, RBM4, RPL24, RPL27, RPL30, RPL39, RPL41, RPL6, RPP21, RPS25, RPS27, RPS27L, RPS3A, RPS7, RPS8, RSRP1, RUSC1, S100A11,
SAC3D1, SAT1, SCARNA15, SDCBP, SEC61G, SELENOK, SELENOS, SERTAD1, SF3B4, SFN, SH3BGRL3, SLC10A3, SLC1A5, SLC50A1, SMG8, SNHG15, SPATA20, SRP14, SRRT, SRSF2, SRSF6, STRA13, SUMF2, SUMO4, TAF9,
TBCC, TERF2IP, THAP10, THAP9-AS1, TIPARP, TLNRD1, TMA7, TMEM14A, TOB1, TOMM7, TP53, TPT1, TRIAP1, TRIM28, TUBA1A, UBB, UBE2A, UBL5, UBQLN2, UQCRC1, UQCRQ, VMA22, YIPF3, ZFAND2A, ZNF263,
ZNF581

Down-regulated or lower (374):
AARS1, ABL1, ACKR3, ACTB, ADNP, AMIGO2, AMOTL2, AMZ2, AMZ2P1, ANKMY2, ANKRD27, ANLN, ANP32B, ANXA2, ANXA2P2, APP, APPBP2, ARHGAP17, ARL6IP1, ARL8B, ARPC1A, ASAP2, ATG5, ATP1B1, ATP6V0D1,
ATP6V1E1, ATP8B1, ATP9A, ATRAID, ATXN7L3B, AURKA, BAMBI, BASP1, BCAP31, BCAS3, BRIP1, BUB1B, BZW2, CA2, CAV1, CCDC6, CCT7, CD24, CD9, CDCA3, CDH1, CENPA, CHCHD3, CHST15, CLDN7,
CLIC1, CMC2, CNOT6, COIL, COX8A, CSDE1, CTBP2, CTCF, CTDSP2, CUL3, CXXC5, DCPH1, DDIT4, DEK, DENND6A, DHRS2, DHX15, DKK1, DLGAP5, DNAJB11, DPM1, DSCAM, DUSP4, EEIG2, EIF3CL,
EIF3E, EIF4A1, ELF1, ELOVL7, EMC2, EMP2, EOLA2, EPC2, EPS8, ERMP1, ESRP1, FBXO34, FBXW11, FDFT1, FNBP1L, FOXJ3, FOXO3, FUT8, GABARAP, GATA3, GBE1, GDI2, GET1, GINM1, GLRX5,
GNA13, GNAI3, GOLGA5, GOLPH3, GPBP1, GPR160, GPRC5A, GRB2, GRHL2, GTF2H2, GTF2IP1, GTF2IRD1, H2AC19, H4C3, HAT1, HEATR6, HIF1A, HILPDA, HJURP, HK1, HNRNPK, HSP90B1, HSPA5, INSIG1, IRF2BPL,
IRS1, JARID2, KCNJ3, KCTD3, KLHDC2, KPNA2, KRT19, KRT8, KYNU, LCMT1, LEMD3, LGALS1, LMNB1, LOC100505584, LOC100506847, LPCAT1, LRP11, LURAP1L, LUZP6, LXN, LYPD3, LYPD6B, MAEA, MAL2, MAP2K1,
MAP4K3, MAPK6, MB21D2, MBTPS1, MED13, MELK, METRNL, MGST1, MIF, MIR21, MLPH, MNAT1, MOB4, MORC3, MORF4, MORF4L1, MREG, MRFAP1L1, MRPL27, MRPS23, MRPS28, MSL2, MT1F, MT1G, MT1H,
MT1HL1, MT1X, MT2A, MTDH, MTFR1, MTMR12, NCK2, NCOA3, NDC80, NDUFAB1, NEAT1, NEK7, NET1, NIF3L1, NMD3, NOL11, NPTN, NR2F2, NR3C1, NRIP1, NSMCE2, NT5C3A, NUCKS1, NUP35, NUSAP1,
OSBPL9, OSTC, P4HB, PARN, PBX1, PCBP1, PCDH10, PDCD10, PDHX, PFN2, PICALM, PIK3R3, PIM3, PJA2, PLEKHF2, PLK2, PMEPA1, PNRC1, PNRC2, POLR2J, POTEKP, PPL, PPM1D, PPP1CC, PPP2R5E,
PPP3CA, PPP3R1, PPP6R3, PRC1, PRMT1, PRMT6, PRPSAP2, PRR11, PRR15L, PSMA6, PSMB1, PSMC6, PSMG2, PTBP1, PTGES3, PTMAP5, PTP4A2, PTPRK, PUM1, PUM2, RAB1A, RAB6A, RAB8A, RACGAP1, RAD23B,
RAD51C, RAN, RAP1B, RARS1, RBMS1, RDX, RHPN2, RNF13, RNF149, RPL29, RPL3, RPLP0P6, RPN2, RPS6KB1, RTN4, RUMY4, RXRA, RYK, S100P, SACK1B, SACK1D, SASH1, SCAF8, SCRN1, SDC4,
SEC13, SEC24B, SEMA3C, SEPHS2, SERINC5, SETD1B, SETP4, SGMS1, SH3BP4, SH3BP5, SHOC2, SLC25A5, SLC25A6, SLC2A1, SLC38A1, SLC38A2, SLC39A6, SLC6A14, SLC7A2, SLC7A5, SMIM14, SNX10, SPAST, SPCS2P4, SPIN1,
SPINT2, SPOPL, SRP19, SRPK2, SRSF3, STAG2, STAU1, STK24, SULF2, SUSD6, SYAP1, SYT1, SYTL2, TBC1D9, TEX2, TLE1, TLK2, TM9SF2, TMBIM4, TMEM258, TNFRSF11B, TOP1, TOP2B, TPD52, TPD52L1,
TPX2, TRIB3, TRIM16, TRIM24, TRIM33, TRIM37, TRIQK, TRMT112, TSG101, TTK, TUBA1C, TUBA3C, TUBB, TUBD1, TUFT1, TXNIP, TXNRD1, UBA2, UBE2C, UBE2E1, UBE2E3, UBE2G1, UBE2R2, UBE2S, UBL3,
UMAD1, USP32, USP32P2, UXS1, VAMP8, VAV3, VOPP1, VPS37C, WAC, WBP1L, WWP1, XBP1, XPO6, YBX1, YEATS4, YWHAQ, YWHAZ, ZC3H4, ZDHHC20, ZDHHC7, ZFP36L2, ZNF217, ZNF706, ZNRF1
